tanespimycin-2686
Homo sapiens, Harmonizome dataset CMAP Signatures of Differentially Expressed Genes for Small Molecules

Set type: small molecule perturbation
Association: gene-small molecule associations by differential expression of gene following small molecule perturbation
Measurement: gene expression by microarray

Increased expression (100):
- AASS (aminoadipate-semialdehyde synthase)
- ABHD3 (abhydrolase domain containing 3, phospholipase)
- ALPI (alkaline phosphatase, intestinal)
- ALPP (alkaline phosphatase, placental)
- ANXA1 (annexin A1)
- ASPH (aspartate beta-hydroxylase)
- BAG3 (BAG cochaperone 3)
- BTG2 (BTG anti-proliferation factor 2)
- CACNB4 (calcium voltage-gated channel auxiliary subunit beta 4)
- CACYBP (calcyclin binding protein)
- CAP2 (cyclase associated actin cytoskeleton regulatory protein 2)
- CASP1 (caspase 1)
- CCL13 (C-C motif chemokine ligand 13)
- CCNG2 (cyclin G2)
- CD47 (CD47 molecule)
- CD84 (CD84 molecule)
- CDH10 (cadherin 10)
- CHORDC1 (cysteine and histidine rich domain containing 1)
- CLU (clusterin)
- CREM (cAMP responsive element modulator)
- CRYZ (crystallin zeta)
- DIAPH2 (diaphanous related formin 2)
- DNAJA1 (DnaJ heat shock protein family (Hsp40) member A1)
- DNAJB1 (DnaJ heat shock protein family (Hsp40) member B1)
- DNAJB4 (DnaJ heat shock protein family (Hsp40) member B4)
- EGOT (eosinophil granule ontogeny transcript)
- FAM149B1 (family with sequence similarity 149 member B1)
- FAS (Fas cell surface death receptor)
- FCGR2A (Fc gamma receptor IIa)
- FGG (fibrinogen gamma chain)
- FKBP4 (FKBP prolyl isomerase 4)
- GJA8 (gap junction protein alpha 8)
- GNG3 (G protein subunit gamma 3)
- GSTA1 (glutathione S-transferase alpha 1)
- GZMK (granzyme K)
- H2BC11 (H2B clustered histone 11)
- HIBCH (3-hydroxyisobutyryl-CoA hydrolase)
- HOXB1 (homeobox B1)
- HS3ST1 (heparan sulfate-glucosamine 3-sulfotransferase 1)
- HSPA2 (heat shock protein family A (Hsp70) member 2)
- HSPA4L (heat shock protein family A (Hsp70) member 4 like)
- HSPB1 (heat shock protein family B (small) member 1)
- HSPH1 (heat shock protein family H (Hsp110) member 1)
- IBA57 (iron-sulfur cluster assembly factor IBA57)
- IDS (iduronate 2-sulfatase)
- IGLJ3 (immunoglobulin lambda joining 3)
- IL1R1 (interleukin 1 receptor type 1)
- IL1R2 (interleukin 1 receptor type 2)
- KCND3 (potassium voltage-gated channel subfamily D member 3)
- LRRN2 (leucine rich repeat neuronal 2)
- MBNL2 (muscleblind like splicing regulator 2)
- MBOAT7 (membrane bound acylglycerophosphatidylinositol O-acyltransferase MBOAT7)
- MDM2 (MDM2 proto-oncogene)
- MIR9-1HG (MIR9-1 host gene)
- MS4A6A (membrane spanning 4-domains A6A)
- MUC6 (mucin 6, oligomeric mucus/gel-forming (gene/pseudogene))
- NF2 (NF2, moesin-ezrin-radixin like (MERLIN) tumor suppressor)
- NPTXR (neuronal pentraxin receptor)
- NR4A2 (nuclear receptor subfamily 4 group A member 2)
- OR2F1 (olfactory receptor family 2 subfamily F member 1)
- P4HA2 (prolyl 4-hydroxylase subunit alpha 2)
- PAK5 (p21 (RAC1) activated kinase 5)
- PDE4B (phosphodiesterase 4B)
- PDE4DIP (phosphodiesterase 4D interacting protein)
- PHACTR1 (phosphatase and actin regulator 1)
- PHF2 (PHD finger protein 2)
- PKNOX1 (PBX/knotted 1 homeobox 1)
- PLEKHF1 (pleckstrin homology and FYVE domain containing 1)
- PPIA (peptidylprolyl isomerase A)
- PPID (peptidylprolyl isomerase D)
- PRELP (proline and arginine rich end leucine rich repeat protein)
- PRKACB (protein kinase cAMP-activated catalytic subunit beta)
- PRO2964
- RBP4 (retinol binding protein 4)
- RHBG (Rh family B glycoprotein)
- RPL7 (ribosomal protein L7)
- RUNX1 (RUNX family transcription factor 1)
- SERPINH1 (serpin family H member 1)
- SFTPA2 (surfactant protein A2)
- SGCG (sarcoglycan gamma)
- SH3TC1 (SH3 domain and tetratricopeptide repeats 1)
- SIPA1L1 (signal induced proliferation associated 1 like 1)
- SIT1 (signaling threshold regulating transmembrane adaptor 1)
- SLC15A2 (solute carrier family 15 member 2)
- SLC35D2 (solute carrier family 35 member D2)
- SLC9A2 (solute carrier family 9 member A2)
- SNED1 (sushi, nidogen and EGF like domains 1)
- SOX5 (SRY-box transcription factor 5)
- SPATS2L (spermatogenesis associated serine rich 2 like)
- SPRR2B (small proline rich protein 2B)
- ST13 (ST13 Hsp70 interacting protein)
- ST8SIA3 (ST8 alpha-N-acetyl-neuraminide alpha-2,8-sialyltransferase 3)
- STIP1 (stress induced phosphoprotein 1)
- TGFBR3 (transforming growth factor beta receptor 3)
- THBS1 (thrombospondin 1)
- TNFRSF11B (TNF receptor superfamily member 11b)
- TNP2 (transition protein 2)
- TRPC7 (transient receptor potential cation channel subfamily C member 7)
- TUSC3 (tumor suppressor candidate 3)
- ZBTB38 (zinc finger and BTB domain containing 38)

Decreased expression (98):
ADRB2, AGPAT4, AP3M2, APOBEC3C, ARHGEF3, ARHGEF38, ARL15, ARPC5L, ASPSCR1, BATF3, BHLHE41, C1orf35, C8orf44, CARF, CCDC86, CDK20, CDKN1A, CHAC1, CHML, CHST12, DOK3, DUSP2, ECI2, EEF2KMT, ENDOD1,
ENDOG, ENTPD6, EXOSC5, FAM120C, FAM86B1, FHOD1, FJX1, FOXN2, GNG4, H2AC14, HDHD3, HRAS, IER2, INHBE, ISOC1, LRFN4, MAGEH1, MBL1P, MCM3AP-AS1, MFSD12, MRM1, MRNIP, MXD3, MYBL1, MYC,
NCF1C, NFE2L3, NFKBIL1, NT5DC3, NXT1, OLR1, P2RY11, PCYT2, PDZD7, PGP, POLR1F, PRDM13, PRR7, PSKH1, PUS1, PWP2, RGS16, RHBDF2, RHOBTB2, RTL10, SGMS1, SLC12A8, SLC16A4, SLC1A5, SLC25A22,
SLC27A3, SLCO4A1, SMCO4, SPATA2L, STC2, STEEP1, TAF4B, TCTA, TERT, TFAP4, THEM6, TIPARP, TMEM223, TMEM268, TNF, TNFRSF12A, TRIB3, TTLL12, VPS33A, XRCC3, ZNF215, ZNF593, ZNHIT2
